# Pinometostat

Organism: Homo sapiens
Source: Harmonizome dataset DeepCoverMOA Drug Mechanisms of Action
Set type: drug perturbation
Association: gene-small molecule associations by differential expression of gene following small molecule perturbation
Measurement: protein expression by mass spectrometry

High expression (100):
COL11A1, GJC1, CYP1A1, MYH13, TSPAN3, SLC49A4, PPP1R26, FTL, CD63, TFCP2L1, LSM3, GJB3, ZNF142, BRD8, TPM4, C9orf72, ZNF296, IFITM3, BDNF, FGF2, FAM171B, ENC1, F3, ZMYND19, TPM1,
E2F2, DYNC2I1, ZNF428, REXO5, MAZ, ATXN1L, SPATA33, KCTD12, FAM110A, DUSP14, FRMPD1, PLPP3, ARHGEF4, SDHAF4, HYCC2, RWDD2A, OBSL1, ARMCX5, FOSL1, TMEM200A, PHF13, FOXM1, POLR2I, BBS4, CDC25B,
ACAP3, MARCHF7, CMC1, TMEM9, ABCC9, SLC71A2, PRMT6, TMEM177, COX7A2, GABPB2, RAET1G, RNF145, TROAP, FCHSD2, PLEKHA8, LEPROTL1, APOB, FBXO31, BORCS6, WNT10B, SH3BP5, FAM221A, PTMA, MYO7B, SYDE2,
PLEKHG2, TEP1, TTPA, TAPT1, XIRP2, TMEM102, SLC38A5, AIRIM, SNAP91, TIGD5, TMEM129, TBX3, CHCHD2P9, ZWINT, FAR1, ANKRD40, ANKRD36, ATP9A, CCNF, DOLPP1, GEN1, BLZF1, C1orf50, FUNDC1, PTPRB

Low expression (100):
- C7 (complement C7)
- TTC39A (tetratricopeptide repeat domain 39A)
- CPLANE1 (ciliogenesis and planar polarity effector complex subunit 1)
- DNAH6 (dynein axonemal heavy chain 6)
- SLC30A6 (solute carrier family 30 member 6)
- SLC20A2 (solute carrier family 20 member 2)
- CABLES1 (Cdk5 and Abl enzyme substrate 1)
- HBA1 (hemoglobin subunit alpha 1)
- PPP2R3A (protein phosphatase 2 regulatory subunit B''alpha)
- TMC4 (transmembrane channel like 4)
- MT-ND5 (mitochondrially encoded NADH dehydrogenase 5)
- HMCN1 (hemicentin 1)
- PPT1 (palmitoyl-protein thioesterase 1)
- ZMYM5 (zinc finger MYM-type containing 5)
- TAFAZZIN (tafazzin, phospholipid-lysophospholipid transacylase)
- GATC (glutamyl-tRNA amidotransferase subunit C)
- ADIRF (adipogenesis regulatory factor)
- FKBP1A (FKBP prolyl isomerase 1A)
- ASAH1 (N-acylsphingosine amidohydrolase 1)
- QTMAN (queuosine-tRNA mannosyltransferase)
- XBP1 (X-box binding protein 1)
- GSTA1 (glutathione S-transferase alpha 1)
- FBXO33 (F-box protein 33)
- MLH3 (mutL homolog 3)
- TMEM14C (transmembrane protein 14C)
- SLC35E1 (solute carrier family 35 member E1)
- ALG12 (ALG12 alpha-1,6-mannosyltransferase)
- PLA2G6 (phospholipase A2 group VI)
- ACTR1B (actin related protein 1B)
- SUFU (SUFU negative regulator of hedgehog signaling)
- EPB41L5 (erythrocyte membrane protein band 4.1 like 5)
- CETN1 (centrin 1)
- COL17A1 (collagen type XVII alpha 1 chain)
- NAAA (N-acylethanolamine acid amidase)
- LRP10 (LDL receptor related protein 10)
- GLRX (glutaredoxin)
- TCAIM (T cell activation inhibitor, mitochondrial)
- TMSB10 (thymosin beta 10)
- FAM161A (FAM161 centrosomal protein A)
- APC (APC regulator of Wnt signaling pathway)
- ELK4 (ETS transcription factor ELK4)
- XTBD1 (XRN2 binding domain containing 1)
- TENT5A (terminal nucleotidyltransferase 5A)
- ATP5PF (ATP synthase peripheral stalk subunit F6)
- PAQR7 (progestin and adipoQ receptor family member 7)
- PXMP4 (peroxisomal membrane protein 4)
- PBLD (phenazine biosynthesis like protein domain containing)
- FBXO46 (F-box protein 46)
- S100A14 (S100 calcium binding protein A14)
- HACD2 (3-hydroxyacyl-CoA dehydratase 2)
- KMT2B (lysine methyltransferase 2B)
- ZNF76 (zinc finger protein 76)
- GNAI2 (G protein subunit alpha i2)
- RRAGC (Ras related GTP binding C)
- VAMP8 (vesicle associated membrane protein 8)
- HMGB2 (high mobility group box 2)
- TMEM231 (transmembrane protein 231)
- OASL (2'-5'-oligoadenylate synthetase like)
- TSN (translin)
- F13A1 (coagulation factor XIII A chain)
- BPTF (bromodomain PHD finger transcription factor)
- SLC67A1 (solute carrier family 67 member 1)
- AP1S2 (adaptor related protein complex 1 subunit sigma 2)
- PHYKPL (5-phosphohydroxy-L-lysine phospho-lyase)
- CALHM2 (calcium homeostasis modulator family member 2)
- ESYT2 (extended synaptotagmin 2)
- IQCB1 (IQ motif containing B1)
- NME6 (NME/NM23 nucleoside diphosphate kinase 6)
- BCLAF3 (BCLAF1 and THRAP3 family member 3)
- HRH1 (histamine receptor H1)
- DBI (diazepam binding inhibitor, acyl-CoA binding protein)
- DEF8 (differentially expressed in FDCP 8 homolog)
- MAP2K5 (mitogen-activated protein kinase kinase 5)
- MR1 (major histocompatibility complex, class I-related)
- ADAMTS7 (ADAM metallopeptidase with thrombospondin type 1 motif 7)
- PPCDC (phosphopantothenoylcysteine decarboxylase)
- ABHD3 (abhydrolase domain containing 3, phospholipase)
- SEC61A1 (SEC61 translocon subunit alpha 1)
- FAM171A2 (family with sequence similarity 171 member A2)
- KLF5 (KLF transcription factor 5)
- LIN7A (lin-7 cell polarity scaffold A)
- PABIR1 (PP2A Aalpha (PPP2R1A) and B55A (PPP2R2A) interacting phosphatase regulator 1)
- TST (thiosulfate sulfurtransferase)
- USP31 (ubiquitin specific peptidase 31)
- ZNF691 (zinc finger protein 691)
- LPGAT1 (lysophosphatidylglycerol acyltransferase 1)
- DHRS11 (dehydrogenase/reductase 11)
- TPST2 (tyrosylprotein sulfotransferase 2)
- KIF27 (kinesin family member 27)
- ZNF8 (zinc finger protein 8)
- APOE (apolipoprotein E)
- NDUFB8 (NADH:ubiquinone oxidoreductase subunit B8)
- CFAP410 (cilia and flagella associated protein 410)
- INAVA (innate immunity activator)
- MT-ND4 (mitochondrially encoded NADH dehydrogenase 4)
- PCYT1B (phosphate cytidylyltransferase 1B, choline)
- LIPA (lipase A, lysosomal acid type)
- SET (SET nuclear proto-oncogene)
- IGFBP5 (insulin like growth factor binding protein 5)
- RAD52 (RAD52 DNA repair protein)

Link: https://pubchem.ncbi.nlm.nih.gov/compound/57345410
